# 4EGI-1

Organism: Homo sapiens
Source: Enrichr library Proteomics Drug Atlas 2023
Set type: proteins whose abundance changes after treatment with a compound
Resource: https://www.nature.com/articles/s41587-022-01539-0

Up-regulated or higher (147):
- C2CD4C (C2 calcium dependent domain containing 4C)
- SYDE1 (synapse defective Rho GTPase activating protein 1)
- ZBTB49 (zinc finger and BTB domain containing 49)
- ADPRH (ADP-ribosylarginine hydrolase)
- F3 (coagulation factor III, tissue factor)
- AZIN1 (antizyme inhibitor 1)
- EMC10 (ER membrane protein complex subunit 10)
- CPA4 (carboxypeptidase A4)
- ANKRD36 (ankyrin repeat domain 36)
- PLXNB1 (plexin B1)
- ZNF180 (zinc finger protein 180)
- LRP1 (LDL receptor related protein 1)
- ASB7 (ankyrin repeat and SOCS box containing 7)
- MKS1 (MKS transition zone complex subunit 1)
- SEMA7A (semaphorin 7A (JohnMiltonHagen blood group))
- SMIM26 (small integral membrane protein 26)
- STC2 (stanniocalcin 2)
- ARL14EPL (ARF like GTPase 14 effector protein like)
- DUOX1 (dual oxidase 1)
- PON3 (paraoxonase 3)
- PJA1 (praja ring finger ubiquitin ligase 1)
- PGBD2 (piggyBac transposable element derived 2)
- SLC16A7 (solute carrier family 16 member 7)
- GPATCH3 (G-patch domain containing 3)
- EGR1 (early growth response 1)
- ICOSLG (inducible T cell costimulator ligand)
- RGPD8 (RANBP2 like and GRIP domain containing 8)
- RGN (regucalcin)
- COQ10B (coenzyme Q10B)
- MBOAT2 (membrane bound glycerophospholipid O-acyltransferase 2)
- RGPD2 (RANBP2 like and GRIP domain containing 2)
- UHMK1 (U2AF homology motif kinase 1)
- PRELID3B (PRELI domain containing 3B)
- MEAK7 (MTOR associated protein MEAK7)
- CCNE2 (cyclin E2)
- MAST3 (microtubule associated serine/threonine kinase 3)
- SNX19 (sorting nexin 19)
- RNASEL (ribonuclease L)
- CDK6 (cyclin dependent kinase 6)
- CECR2 (CECR2 histone acetyl-lysine reader)
- ZNF397 (zinc finger protein 397)
- NRBP2 (nuclear receptor binding protein 2)
- HSPBAP1 (HSPB1 associated protein 1)
- STIL (STIL centriolar assembly protein)
- TGDS (TDP-glucose 4,6-dehydratase)
- ALDH1A2 (aldehyde dehydrogenase 1 family member A2)
- COA5 (cytochrome c oxidase assembly factor 5)
- FOSL1 (FOS like 1, AP-1 transcription factor subunit)
- PLEKHG4 (pleckstrin homology and RhoGEF domain containing G4)
- PDGFA (platelet derived growth factor subunit A)
- ZNF28 (zinc finger protein 28)
- GALNT5 (polypeptide N-acetylgalactosaminyltransferase 5)
- LNX2 (ligand of numb-protein X 2)
- FANCE (FA complementation group E)
- VDR (vitamin D receptor)
- GDA (guanine deaminase)
- CBY1 (chibby 1, beta catenin antagonist)
- RUSC2 (RUN and SH3 domain containing 2)
- DONSON (DNA replication fork stabilization factor DONSON)
- ULK1 (unc-51 like autophagy activating kinase 1)
- CCDC85B (coiled-coil domain containing 85B)
- FAM76B (family with sequence similarity 76 member B)
- RDH10 (retinol dehydrogenase 10)
- STK17A (serine/threonine kinase 17a)
- JARID2 (jumonji and AT-rich interaction domain containing 2)
- DNAJB5 (DnaJ heat shock protein family (Hsp40) member B5)
- DCBLD1 (discoidin, CUB and LCCL domain containing 1)
- SLC38A7 (solute carrier family 38 member 7)
- LYSMD3 (LysM domain containing 3)
- ROR1 (ROR family WNT receptor 1)
- SPTBN5 (spectrin beta, non-erythrocytic 5)
- COBL (cordon-bleu WH2 repeat protein)
- TMEM106C (transmembrane protein 106C)
- PARP9 (poly(ADP-ribose) polymerase family member 9)
- ARHGAP23 (Rho GTPase activating protein 23)
- FASTK (Fas activated serine/threonine kinase)
- ALDH1A3 (aldehyde dehydrogenase 1 family member A3)
- ADGRF1 (adhesion G protein-coupled receptor F1)
- HPCAL1 (hippocalcin like 1)
- EREG (epiregulin)
- KIAA0825 (KIAA0825)
- DEPDC1 (DEP domain containing 1)
- DMWD (DM1 locus, WD repeat containing)
- SPIRE1 (spire type actin nucleation factor 1)
- BCAR3 (BCAR3 adaptor protein, NSP family member)
- RXRG (retinoid X receptor gamma)
- KIAA1191 (KIAA1191)
- TMEM168 (transmembrane protein 168)
- ALDOA (aldolase, fructose-bisphosphate A)
- SON (SON DNA and RNA binding protein)
- NPHP4 (nephrocystin 4)
- ZNF174 (zinc finger protein 174)
- ARID3A (AT-rich interaction domain 3A)
- PAQR4 (progestin and adipoQ receptor family member 4)
- ELOVL1 (ELOVL fatty acid elongase 1)
- SMAD3 (SMAD family member 3)
- MLPH (melanophilin)
- DIPK1A (divergent protein kinase domain 1A)
- ZNF324 (zinc finger protein 324)
- GOLGA4 (golgin A4)
- IREB2 (iron responsive element binding protein 2)
- YAE1 (YAE1 maturation factor of ABCE1)
- MNX1 (motor neuron and pancreas homeobox 1)
- DTX3L (deltex E3 ubiquitin ligase 3L)
- CRYBG2 (crystallin beta-gamma domain containing 2)
- HIPK1 (homeodomain interacting protein kinase 1)
- LZTS1 (leucine zipper tumor suppressor 1)
- SGO1 (shugoshin 1)
- SCAP (SREBF chaperone)
- RBMS2 (RNA binding motif single stranded interacting protein 2)
- NPHP1 (nephrocystin 1)
- RUNX2 (RUNX family transcription factor 2)
- APOBEC3B (apolipoprotein B mRNA editing enzyme catalytic subunit 3B)
- ATP9B (ATPase phospholipid transporting 9B)
- RRM2 (ribonucleotide reductase regulatory subunit M2)
- CRIM1 (cysteine rich transmembrane BMP regulator 1)
- OPHN1 (oligophrenin 1)
- GPR179 (G protein-coupled receptor 179)
- PRAG1 (PEAK1 related, kinase-activating pseudokinase 1)
- GDF15 (growth differentiation factor 15)
- DHRS3 (dehydrogenase/reductase 3)
- PLCB4 (phospholipase C beta 4)
- ABHD18 (abhydrolase domain containing 18)
- CLGN (calmegin)
- KLHL23 (kelch like family member 23)
- LMTK2 (lemur tail kinase 2)
- ING4 (inhibitor of growth family member 4)
- NEIL1 (nei like DNA glycosylase 1)
- TFPI (tissue factor pathway inhibitor)
- KRTCAP3 (keratinocyte associated protein 3)
- CENPM (centromere protein M)
- KLF4 (KLF transcription factor 4)
- CCND3 (cyclin D3)
- GAS6 (growth arrest specific 6)
- FRK (fyn related Src family tyrosine kinase)
- HHEX (hematopoietically expressed homeobox)
- OSBP2 (oxysterol binding protein 2)
- DNAL4 (dynein axonemal light chain 4)
- KIF26A (kinesin family member 26A)
- NR3C1 (nuclear receptor subfamily 3 group C member 1)
- HELB (DNA helicase B)
- COX10 (cytochrome c oxidase assembly factor heme A:farnesyltransferase COX10)
- CACNB3 (calcium voltage-gated channel auxiliary subunit beta 3)
- ENO1 (enolase 1)
- CDC26 (cell division cycle 26)
- ASB8 (ankyrin repeat and SOCS box containing 8)
- TADA2A (transcriptional adaptor 2A)

Down-regulated or lower (148):
ABCE1, AGAP2, AHR, ALAS1, ANKRD10, ANO8, ANTXR1, ATL1, AURKAIP1, BANF1, BBS9, BCDIN3D, BOD1, CCDC170, CD63, CD99, CEP68, CEP70, CIAO3, CISD1, CISD2, CISD3, CMC4, CMTM4, COL11A1,
COL13A1, CPPED1, CTHRC1, CYP51A1, DAD1, DAP, DDX11, DEGS1, DNAJC30, DOHH, DPH1, DPH2, DTD2, DUSP6, EIF4EBP1, ELP2, ELP3, ENTR1, ERCC2, ERH, FBF1, FDX1, FDXACB1, FECH, FSIP2,
FTL, GATA2, GID8, GLRX, GLRX5, GPRC5B, HECW1, HINT2, HIPK2, HIVEP1, HPCAL4, ITFG2, JAG1, JOSD1, KMT2B, LGALS1, LMOD1, LOC400499, LSM11, MAP2K5, MCRIP1, MED10, METTL17, MIF, MUTYH,
MXRA7, N4BP2L2, NARF, NAT9, NCOR1, NDUFS4, NDUFS8, NF1, NIN, NKAPD1, NTHL1, OASL, OGG1, PAIP2, PDE2A, PDK1, PKHD1, PKHD1L1, PLEKHH2, PLEKHN1, PMS2, POLD1, POLD3, POLE, POLE4,
POLR3F, PPAT, PRIM2, PROS1, PSEN1, PWWP2B, RBPJL, RNF19A, RUBCN, S100A14, SAP30L, SDHA, SDHB, SDHC, SEMA3B, SGSH, SH3BP2, SIGIRR, SLC11A2, SLC1A1, SLC25A39, SMIM19, SNTA1, SNTB1, SPATA2L,
SS18, ST3GAL6, STYK1, TCF7L2, TESC, TMC6, TMOD1, TMSB10, TNS2, TOR3A, TRIM62, TSPAN3, TTC9, TXN2, TYW1, UBE2A, VPS37B, ZDHHC23, ZNF317, ZNF319, ZNF431, ZNF524, ZNF57
